Organism: Homo sapiens
Source: Harmonizome dataset Carcinogenome Chemical Perturbation Carcinogenicity Signatures
Set type: small molecule perturbation
Association: gene-small molecule perturbation associations by differential expression of gene following small molecule perturbation
Measurement: gene expression by L1000 assay

Increased expression (74):
MTHFD2, GLRX, TRIB3, WIF1, SLC1A4, ASNS, PHGDH, GATA2, CXCL2, PSAT1, ATF4, WFS1, AARS1, GFPT1, GARS1, PYCR1, KDM5A, YARS1, STXBP1, SMIM40, NARS1, HMGCR, TXNRD1, LOC102724560, PCK2,
POLD4, ECH1, HMGA2, NUCB2, SARS1, DECR1, LAD1, TCTN1, GRB10, KIF5C, ARHGEF2, CARS1, TIMM22, LOC128125814, GOLT1A, STX4, SLC3A2, GATD3, NAT9, CHAC1, ALAS1, LARP6, EIF4EBP1, SQOR, SHMT2,
PFKL, RBP4, SLC6A9, CEBPG, TMBIM1, FYN, MAVS, VGLL4, USO1, IFRD1, GTPBP2, NUPR1, CASK, MAP3K20, UNC5B, SLC37A1, MSRA, STC2, PIGP, ELP3, TARS1, CHMP4B, VEGFA, LMBRD1

Decreased expression (71):
- STMN1 (stathmin 1)
- PCCB (propionyl-CoA carboxylase subunit beta)
- AKR7A2 (aldo-keto reductase family 7 member A2)
- PSRC1 (proline and serine rich coiled-coil 1)
- UBE2C (ubiquitin conjugating enzyme E2 C)
- PUF60 (poly(U) binding splicing factor 60)
- PARP1 (poly(ADP-ribose) polymerase 1)
- HMG20B (high mobility group 20B)
- CD320 (CD320 molecule)
- CCNB2 (cyclin B2)
- DCK (deoxycytidine kinase)
- CD81 (CD81 molecule)
- CBR3 (carbonyl reductase 3)
- HOXA5 (homeobox A5)
- MRPL12 (mitochondrial ribosomal protein L12)
- BIRC5 (baculoviral IAP repeat containing 5)
- KIF20A (kinesin family member 20A)
- POLR1A (RNA polymerase I subunit A)
- SESN1 (sestrin 1)
- ASF1B (anti-silencing function 1B histone chaperone)
- AKT1 (AKT serine/threonine kinase 1)
- MRPS2 (mitochondrial ribosomal protein S2)
- CDK1 (cyclin dependent kinase 1)
- RFC2 (replication factor C subunit 2)
- CCNA2 (cyclin A2)
- NUP93 (nucleoporin 93)
- MCM3 (minichromosome maintenance complex component 3)
- AURKB (aurora kinase B)
- SMNDC1 (survival motor neuron domain containing 1)
- HERC6 (HECT and RLD domain containing E3 ubiquitin protein ligase family member 6)
- ALDOC (aldolase, fructose-bisphosphate C)
- NUSAP1 (nucleolar and spindle associated protein 1)
- SUV39H1 (SUV39H1 histone lysine methyltransferase)
- ARID4B (AT-rich interaction domain 4B)
- C1QBP (complement C1q binding protein)
- PMF1-BGLAP (PMF1-BGLAP readthrough)
- KDM3A (lysine demethylase 3A)
- RNPS1 (RNA binding protein with serine rich domain 1)
- FEN1 (flap structure-specific endonuclease 1)
- MAD2L1 (mitotic arrest deficient 2 like 1)
- TMEM109 (transmembrane protein 109)
- RPA3 (replication protein A3)
- BACE2 (beta-secretase 2)
- PIMREG (PICALM interacting mitotic regulator)
- TAC4 (tachykinin precursor 4)
- SNRNP25 (small nuclear ribonucleoprotein U11/U12 subunit 25)
- MARCKSL1 (MARCKS like 1)
- ANAPC15 (anaphase promoting complex subunit 15)
- TDRD7 (tudor domain containing 7)
- FZD2 (frizzled class receptor 2)
- HDAC3 (histone deacetylase 3)
- MYBL2 (MYB proto-oncogene like 2)
- STXBP2 (syntaxin binding protein 2)
- AURKA (aurora kinase A)
- PRR15L (proline rich 15 like)
- MTA2 (metastasis associated 1 family member 2)
- BID (BH3 interacting domain death agonist)
- HSPB1 (heat shock protein family B (small) member 1)
- WRAP53 (WD repeat containing antisense to TP53)
- NDUFS3 (NADH:ubiquinone oxidoreductase core subunit S3)
- CCN5 (cellular communication network factor 5)
- CCNB1 (cyclin B1)
- NUP85 (nucleoporin 85)
- COL4A1 (collagen type IV alpha 1 chain)
- DHTKD1 (dehydrogenase E1 and transketolase domain containing 1)
- CDK4 (cyclin dependent kinase 4)
- HDAC2 (histone deacetylase 2)
- PAFAH1B3 (platelet activating factor acetylhydrolase 1b catalytic subunit 3)
- NCAPD3 (non-SMC condensin II complex subunit D3)
- HMGB3 (high mobility group box 3)
- PSMD2 (proteasome 26S subunit ubiquitin receptor, non-ATPase 2)

Gene set: CRCGN015_MCF10A.WT.HP_24H:O07
indometacin 99.61 um perturbation at 24 h in MCF10A.WT.HP (Carcinogenome)
